Set: LJP006 MDAMB231 24H-HG-6-64-01-1.11
Species: Homo sapiens
Database: Enrichr library LINCS L1000 Chem Pert
Set type: genes differentially expressed after treatment with a drug or compound
Resource: https://clue.io/

Up-regulated or higher (40):
- GPNMB (glycoprotein nmb)
- VWF (von Willebrand factor)
- IL1R1 (interleukin 1 receptor type 1)
- ST6GALNAC2 (ST6 N-acetylgalactosaminide alpha-2,6-sialyltransferase 2)
- TPM2 (tropomyosin 2)
- HMGCR (3-hydroxy-3-methylglutaryl-CoA reductase)
- SLC38A1 (solute carrier family 38 member 1)
- SELENOP (selenoprotein P)
- DEPTOR (DEP domain containing MTOR interacting protein)
- EFNA1 (ephrin A1)
- ST3GAL5 (ST3 beta-galactoside alpha-2,3-sialyltransferase 5)
- MAGEA3 (MAGE family member A3)
- ANOS1 (anosmin 1)
- BEX4 (brain expressed X-linked 4)
- ADH1B (alcohol dehydrogenase 1B (class I), beta polypeptide)
- MAGEA6 (MAGE family member A6)
- FABP4 (fatty acid binding protein 4)
- TPD52L1 (TPD52 like 1)
- LTBP3 (latent transforming growth factor beta binding protein 3)
- LAMP2 (lysosome associated membrane protein 2)
- QPRT (quinolinate phosphoribosyltransferase)
- GAS1 (growth arrest specific 1)
- GSTM3 (glutathione S-transferase mu 3)
- ATP9A (ATPase phospholipid transporting 9A)
- SCD (stearoyl-CoA desaturase)
- NUPR1 (nuclear protein 1, transcriptional regulator)
- MN1 (MN1 proto-oncogene, transcriptional regulator)
- A2M (alpha-2-macroglobulin)
- COL11A1 (collagen type XI alpha 1 chain)
- PHGDH (phosphoglycerate dehydrogenase)
- BEX3 (brain expressed X-linked 3)
- PELI2 (pellino E3 ubiquitin protein ligase family member 2)
- FGF13 (fibroblast growth factor 13)
- C2CD2 (C2 calcium dependent domain containing 2)
- DHRS2 (dehydrogenase/reductase 2)
- PALLD (palladin, cytoskeletal associated protein)
- ADIRF (adipogenesis regulatory factor)
- HTRA1 (HtrA serine peptidase 1)
- TSC22D3 (TSC22 domain family member 3)
- DDIT4 (DNA damage inducible transcript 4)

Down-regulated or lower (28):
- ADORA2B (adenosine A2b receptor)
- ARL4C (ARF like GTPase 4C)
- CCNB2 (cyclin B2)
- CCNF (cyclin F)
- CDC20 (cell division cycle 20)
- CENPU (centromere protein U)
- DTL (denticleless E3 ubiquitin protein ligase adapter)
- DUSP6 (dual specificity phosphatase 6)
- FOSL1 (FOS like 1, AP-1 transcription factor subunit)
- HBEGF (heparin binding EGF like growth factor)
- HSPA4L (heat shock protein family A (Hsp70) member 4 like)
- LOXL2 (lysyl oxidase like 2)
- MELK (maternal embryonic leucine zipper kinase)
- MYBL1 (MYB proto-oncogene like 1)
- NT5E (5'-nucleotidase ecto)
- PARP2 (poly(ADP-ribose) polymerase 2)
- PCNA (proliferating cell nuclear antigen)
- PNP (purine nucleoside phosphorylase)
- PTX3 (pentraxin 3)
- RCAN1 (regulator of calcineurin 1)
- RND3 (Rho family GTPase 3)
- S100A2 (S100 calcium binding protein A2)
- SERPINE1 (serpin family E member 1)
- SLC43A3 (solute carrier family 43 member 3)
- SMAGP (small cell adhesion glycoprotein)
- SPRY2 (sprouty RTK signaling antagonist 2)
- TMEM158 (transmembrane protein 158)
- UGCG (UDP-glucose ceramide glucosyltransferase)
